Organism: Homo sapiens
Source: Harmonizome dataset LINCS L1000 CMAP Chemical Perturbation Consensus Signatures
Set type: small molecule perturbation
Association: gene-small molecule associations by differential expression of gene following small molecule perturbation
Measurement: gene expression by L1000 assay

Increased expression (322):
LRPAP1, CSNK2A2, RUVBL1, NENF, MRPL12, TNK1, MLEC, BFSP1, GPR35, RPS13, RPS14, ZNF669, SSBP3, KLHL1, HTATSF1, LLGL1, TSPY1, CELP, GADD45A, DMRT1, OR10H1, MGAT5, TOM1L2, AURKC, TRPV4,
PYGB, AOPEP, MED12, NTSR1, ATP8B2, COL11A2, RND2, NIPAL3, WDR1, KIF2C, HSD17B3, DDX51, TMEM74B, H2BC5, VPS26A, EIF2S3, HOXC13, KANSL3, UBE2C, ATP1B1, PRB3, PROP1, RPS15, RBPJL, DRAP1,
AVPR1A, STX10, TAF6L, CADM4, SOCS7, ZFPL1, SNAI1, MYBPC3, PRAMEF12, PIWIL2, RARG, DAPK2, CR2, WFDC8, PMS2P4, PYY2, MAB21L2, AAAS, RPS9, NHLH2, RPS4X, ST6GALNAC4, HOXC8, NPLOC4, EIF4G2,
GALE, PLOD3, PDE6G, LY6G6D, FAU, LPCAT3, CHPF2, RFX2, ARSD, MAPRE3, ERAL1, UGGT1, RAB3IL1, CYTH2, CA5BP1, HDAC6, TNR, PPIEL, SLC35C1, KLK15, DAG1, ADRA2B, PYCR1, HLA-F, RPLP0,
RPL13, ST6GAL1, SYBU, LIMD2, GLRA2, PDCD2, SLC66A1, BLCAP, LIMK1, PIGT, NTF3, ID3, CLIP2, ASXL1, CDK9, FKBP4, GSR, ART1, ZNF79, SEPTIN4, DLX6, RIMS3, CHST3, NDRG4, IL4,
IVNS1ABP, UXT, ENTPD6, DNAJB5, IL22RA1, MBL1P, ABCA11P, ZNF821, TCP11L1, TBC1D1, FSTL3, GCGR, PDE11A, ZNF335, THEMIS2, SNX17, ABCF2, RPL7, UNC119B, PRB1, ANP32B, KIF25, SNRNP200, ILRUN, NKX3-1,
ECH1, NEUROG1, ARFIP2, PKD2L1, PLA2G2D, RPS6, MAP3K19, CBL, NOS3, PHAF1, TACR3, HLA-B, BCL2L11, FOXP3, ACADL, CYP26B1, IBA57, ELP3, HTR5A, WNT11, SENP3, SF3B4, HLA-E, PAFAH1B3, HLA-C,
HROB, OR10C1, MELTF, MRPL28, CNTFR, GP2, LPO, ZFR2, TNP1, NGF, NCAPD2, TP73, DIRAS3, RAB40C, IL17B, AKAP6, MATN1, LRRC61, KCNG1, C22orf31, NOVA2, SCMH1, ILK, HOXD10, ARID3B,
MCC, CDX2, PLCD1, GFI1, CACFD1, NBR2, TAPT1, CDK6, PFKFB4, TAGLN3, EZH1, CIZ1, P2RX3, ERI3, CNTN2, TOMM20, RNF31, GLRX, VPS51, CST3, CYP4F12, CLCN2, TSPAN15, ARHGAP44, PRR4,
THRAP3, CTSZ, IFT22, KIF1C, CACNB1, CD81, CD70, HIVEP3, RCC1, KIF21B, EPAS1, DRG2, POM121, BSG, PLA2G2A, TRIM28, SNF8, PIP4K2B, RPS23, GNAO1, CTCF, UBE4A, TUFM, RPSA, TOP6BL,
AUP1, HCP5, SZT2, FOXK2, RBM4, FGF21, PSEN2, RNF220, ADAM15, HNRNPUL2, TANC2, WRN, TNFAIP1, KCNJ9, PCDHGA1, ACTL7B, CHRND, MUC13, H2AP, MZF1, SLC17A4, SEMA4G, ABCG4, CLPB, AICDA,
ERCC2, CCL22, BLTP2, FYN, GJA8, PEX6, LMO1, SUPT6H, SIT1, NUCB2, CNMD, FOXD2, CNGA1, FZD9, AURKB, FBXO41, TAS2R7, LTA, TGM5, TP53TG5, EIF5A, TEX13B, CRYAB, NOS2, TTC39A,
GLP1R, SDK2, WDR4, NBR1, RPS8, GREB1L, MRAS, TRIM31, RBMS3, INO80D, IBSP, CDK5RAP2, NEUROD2, LSM12, CHMP1B, TRO, MTA2, SMG6, POU3F4, XRCC3, GTF3C5, COXFA4L2

Decreased expression (238):
ATF5, SNRPF, VDAC1, CD320, DDIT3, ADAM8, LRIG1, CDC45, RNPS1, HSD17B11, FMO1, KLRB1, CNDP2, MRPL40, EPHB4, AKR7A2, NIT2, PLEKHA5, CENPU, TRPV5, LRRC17, SMC4, TNFSF13B, CEL, FBXL7,
CXCR2, GUCY2F, ZWINT, ISLR, PARP8, UQCRQ, PKIG, SCAND1, RPS27A, FSTL1, RPL22, NPAT, KIN, CAND1, HEATR3, SERPINB4, MLANA, SKP2, TYRP1, UQCR11, PBX1, BMP2K, PTRH2, USP29, SP110,
MGST2, DERA, SMURF2, CYP19A1, H4C1, FCGR3B, CANT1, MAGOHB, FCGR2A, NIPSNAP3B, NRTN, LAD1, ATP6V1D, BCL2A1, MYEF2, SIGLEC1, COPS7A, CSF2RB, CNOT2, GOLGA4, RPS21, PDGFC, SGCD, VNN2, CLEC4A,
NETO2, GPR85, SEMA3A, RPS15A, AKT3, ARHGEF26, TRIO, DCTD, CD163, CNTLN, CD86, STEEP1, UFSP2, SORD, TMEM97, GK3, CMTM6, ACKR4, SNAPC5, TTC23, IFIT2, NOP10, HMGCS1, TOMM70, NUP107,
BARD1, GSAP, MNS1, PMEL, CNTN5, PPM1E, CHIA, DYNLRB1, FANCI, ODR4, TMEM254, FAM20B, ZNF512B, TLR1, PLAT, PBLD, CCL8, DIO2, PHKB, REN, RBX1, MCM6, FCER1A, CASP1, PARP2,
ERI2, DEPDC1B, DUSP7, TIAM2, UBE3A, NELL1, HSPA1A, SLC25A37, EMID1, UTP3, IRF2, SAXO6, MLH3, STOML1, NBL1, CPA3, DTWD1, SVIL, CDH9, DMXL2, LYZL6, IRAK3, ST8SIA1, SCAF4, KRTAP2-4,
C1R, RAB11A, GNG11, THYN1, LDB2, PTPN13, RHOQ, MANSC1, NDUFA6, RIPK2, ZER1, QTRT2, EXOC6B, SUB1, MFAP1, TPSAB1, MSRA, PPIC, PPWD1, CPM, EAF2, CRELD2, CLEC4E, MNDA, DHRS7,
RPA4, MPHOSPH6, TNFRSF25, BMPR1A, CCR1, GNAQ, FAM111A, NDUFA1, GNA12, AJAP1, TLR3, SLC7A9, PIGH, ACSM3, SERPINB2, ADGRG3, MS4A4A, RASSF9, ZCCHC2, MELK, CCNA2, RNF111, GLYR1, PAX4, SLC5A4,
RAI14, SECTM1, RMI1, CIAPIN1, TTC22, ENTPD1, BASP1, MOCOS, SQOR, MAP3K8, DCN, EPHX3, ZNF140, ICMT, FBXO4, ZNF184, IFNA16, GRM5, ATP11A, REXO2, AFF1, ARHGAP25, TPD52L2, ATP5MJ, FRK,
PTPRC, DNAJC9, RAB20, TMEM186, FOXF1, ZNF84, CREM, PLK4, ZNF770, IDO1, THSD4, KERA, CLEC7A

Gene set: BRD-K02190643
